Organism: Homo sapiens
Source: CM4AI KOLF21J CRISPRi Gene Perturbation Atlas, Harmonizome

Up-regulated genes (253):
GALNTL6, VSX2, FAM9C, CBFA2T3, SLA, NEU4, TSPYL6, OPRK1, POTEC, RIMS1, LRRN3, ACTA1, BRWD3, OR1A1, MED29, MAL, OR5B2, RBBP8NL, ADRA2A, TPM4, CLEC7A, OR13A1, NCCRP1, CRB3, SLC28A2,
TEKT1, RNASE1, TAS2R31, CHST5, C19orf81, IZUMO4, LIMD1, TDRD9, EPS15, SCNN1G, RSPH10B, OR10J1, SMOX, CD3G, H3C14, ZIM2, SLC36A2, TCERG1L, AKR1D1, NPLOC4, FNDC8, ROPN1L, GALR3, CNRIP1, RYR2,
FLYWCH2, KLF4, THOC1, PRTN3, CORO6, SLC17A6, IFTAP, VHLL, ARHGAP12, PPIA, FXYD2, PCLAF, FBXO47, MS4A3, ATP1A4, PGAM4, POTEF, POPDC2, CYP26A1, CYS1, DLG3, MAGIX, FPR2, IGFL2, PLEKHF2,
FAM114A1, PHF10, PRELP, NOX3, TAGLN, PSG3, ATP5MC2, MACIR, GBP4, ACSL4, ASCL2, RORC, HCST, SDAD1, PLIN4, LOXL4, CD38, SERPINA12, RIBC1, NAPSA, DUSP10, SLC22A7, WNT9B, C12orf60, NPM2,
ROPN1B, S100A14, TTLL2, RCE1, MPP4, NDUFB5, IGSF22, PLA2G1B, TEX13B, H2BK1, THEM6, ARSF, PDIA2, FAM240B, GIMAP4, SLC25A24, PTPRQ, MAB21L3, DNAH12, LMAN1, P2RY13, CLDN34, ZNF503, NGB, TRPC7,
SCG5, ZNF667, BTNL8, RSPH4A, OSTN, HYLS1, BMP5, PLA1A, PHLPP2, CLDN16, SLC6A3, ITGA10, SCD, GPR37L1, SLC6A4, NANOS3, MADCAM1, COL6A6, AIRE, SLC25A41, DNASE2B, TAS2R5, ADAM8, ITGB2, PACS1,
DHRS2, WDR64, OR6J1, TMC8, MCHR1, ARHGAP36, BRI3BP, FAM168B, KLK13, DRD2, MYH10, TSSK3, CBX1, TMEM132C, RSF1, NOTUM, DIRAS3, PSAPL1, CLIP1, GFRA3, ACTL10, FSHR, ZNF302, TCEAL3, SMIM18,
SPINK13, ALOX15, SLC9A3, IL32, NT5DC4, VIPAS39, H3-5, HPCA, TTLL9, ACP4, MLC1, TMEM62, TRMT10A, KLF5, EFCAB3, AHSP, MYL1, SLC22A13, SLCO1C1, SIRPG, ATP6V0D2, FGF20, TBC1D3I, AHSG, PDHX,
OLFML1, COX6B2, GABRB1, LRP12, LCN10, ITIH4, GCGR, SLC7A9, PAX3, GPAT2, ASIC4, DEFB134, H3C13, CADPS2, GABRR1, PNLIPRP2, RNF113B, ZNF543, NPFF, LOX, ITGAX, C9orf57, SEC14L2, TSKU, CIMIP4,
CCL24, U2AF2, HBA1, SPOCD1, STARD6, MRPS10, ASB9, CD160, CD27, PAGE4, KCNJ2, MYH15, ATXN1L, CIAO3, CNTD1, KLHL10, JAKMIP1, TMEM86B, LAP3, OR9H1, TGM2, TMEM275, LOC122526780, GNRHR, TPBGL,
AXDND1, SPATA31G1, PDE1B

Silenced gene: INPP5K
